Organism: Homo sapiens
Source: Enrichr library LINCS L1000 Chem Pert
Set type: genes differentially expressed after treatment with a drug or compound
Resource: https://clue.io/

Up-regulated or higher (35):
- CYP1A2 (cytochrome P450 family 1 subfamily A member 2)
- CD40 (CD40 molecule)
- ASPN (asporin)
- BTBD2 (BTB domain containing 2)
- TRIM13 (tripartite motif containing 13)
- BCL6 (BCL6 transcription repressor)
- USP14 (ubiquitin specific peptidase 14)
- SHTN1 (shootin 1)
- DGCR6L (DiGeorge syndrome critical region gene 6 like)
- LGI1 (leucine rich glioma inactivated 1)
- ARFIP1 (ARF interacting protein 1)
- CREBBP (CREB binding lysine acetyltransferase)
- ATOSB (atos homolog B)
- CCDC144A (coiled-coil domain containing 144A)
- CTBP2 (C-terminal binding protein 2)
- ARHGEF7 (Rho guanine nucleotide exchange factor 7)
- CHCHD7 (coiled-coil-helix-coiled-coil-helix domain containing 7)
- LEPR (leptin receptor)
- TIPARP (TCDD inducible poly(ADP-ribose) polymerase)
- CUL5 (cullin 5)
- ADRA2A (adrenoceptor alpha 2A)
- GNG5 (G protein subunit gamma 5)
- CCR1 (C-C motif chemokine receptor 1)
- C11orf71 (chromosome 11 open reading frame 71)
- CRISP1 (cysteine rich secretory protein 1)
- SORBS3 (sorbin and SH3 domain containing 3)
- ADH5 (alcohol dehydrogenase 5 (class III), chi polypeptide)
- PLS1 (plastin 1)
- CCHCR1 (coiled-coil alpha-helical rod protein 1)
- WHRN (whirlin)
- ATP2B1 (ATPase plasma membrane Ca2+ transporting 1)
- NPHP4 (nephrocystin 4)
- XIST (X inactive specific transcript)
- ATP5PF (ATP synthase peripheral stalk subunit F6)
- ARID5B (AT-rich interaction domain 5B)

Down-regulated or lower (79):
ARF6, ABCA6, NALF2, TANC2, CMAS, CNOT4, DOCK6, OXCT1, RELB, CHRNA5, PRPF18, ERLIN1, CDKN2D, PIGH, ATP6V1D, TMEM97, SMC4, CDC16, PIN1, CARMIL1, ATXN1, AQP1, GABRG2, WASF3, GAPDH,
DNTTIP2, NR3C1, LINC00574, PRPF4, PVR, CPNE6, MVB12B, KLHL35, SH3BP5, CDHR1, CALU, ANKRD2, AAK1, MAPKAPK5, CRYGC, USP6NL, ALMS1, KAT8, GYS1, HHLA1, AGPAT3, ADGRE3, XBP1, PROS1, ALX3,
ATP6V0C, CHRNA6, GPRASP3, CIAO3, IPO9, ABCA5, HTATSF1, SATB1, AMACR, EED, ZC2HC1C, CACNA1I, STX1A, TGFBR2, JPT2, NR2E3, ATG4A, EIF4B, RFC2, AKT1, CALCRL, CEND1, CYLD, BHLHE40, LAMB4,
BCAR3, NPC1, AGPAT4, AMIGO2

Gene list: CPC015 A549 24H-flumethasone-10.0
